Organism: Homo sapiens
Source: Harmonizome dataset Tahoe Therapeutics Tahoe 100M Perturbation Atlas
Set type: drug perturbation
Association: gene-drug perturbation associations by differential expression of gene following drug perturbation
Measurement: gene expression by RNA-seq

Increased expression (100):
NRG1, FAM13A, MYH9, HSPA5, COL3A1, EEF2, HSP90B1, DSCAM, LSAMP, NDRG1, SPTBN1, VCL, SEPTIN9, TPT1, EXT1, GOLGA4, FTH1, SEC31A, HELZ, GNPDA1, LMNA, BIRC6, GBE1, FN1, CALU,
KDM3A, ZCCHC7, COL4A2, FXR1, TIMP3, VEGFA, TRIB2, DDIT4, CSDE1, KIF5B, NFKBIA, HIP1, CDH2, CADM2, FLNB, BHLHE40, ASH1L, SLC6A6, CALD1, HNRNPU, PPM1D, NALF1, WDR43, PRKDC, CALM2,
AKAP12, LRRFIP1, MXI1, MATR3, CPED1, PRKAR1A, EIF1, REST, ARF1, CKAP5, PTMA, GPC5, COL6A1, P4HB, PALM2AKAP2, HSPD1, TPR, EGLN1, UBR5, TPM4, HSPA8, COL1A1, NPAS2, RNF145, RBMS3,
TXNRD1, EIF3A, RBPJ, SEC23A, SF3B2, CANX, TENT2, CUX1, CDON, SLMAP, FKBP10, CCND1, NCOR1, IST1, NOP58, B3GALT1, TLK2, NREP, DYRK1A, CALR, PLEC, LRPPRC, SBNO1, CEMIP, TET2

Decreased expression (100):
- DDX1 (DEAD-box helicase 1)
- GAPDH (glyceraldehyde-3-phosphate dehydrogenase)
- LGR5 (leucine rich repeat containing G protein-coupled receptor 5)
- VIM (vimentin)
- RPL23 (ribosomal protein L23)
- NFAT5 (nuclear factor of activated T cells 5)
- PCBP2 (poly(rC) binding protein 2)
- FMN1 (formin 1)
- AOPEP (aminopeptidase O (putative))
- UBC (ubiquitin C)
- WDR26 (WD repeat domain 26)
- PTPRD (protein tyrosine phosphatase receptor type D)
- DGKH (diacylglycerol kinase eta)
- MEIS2 (Meis homeobox 2)
- GNG2 (G protein subunit gamma 2)
- MMAB (metabolism of cobalamin associated B)
- NCAM2 (neural cell adhesion molecule 2)
- RPS12 (ribosomal protein S12)
- RNF213 (ring finger protein 213)
- NRP1 (neuropilin 1)
- DDX60L (DExD/H-box 60 like)
- DPH6 (diphthamine biosynthesis 6)
- TBX2 (T-box transcription factor 2)
- LPIN1 (lipin 1)
- MAP3K1 (mitogen-activated protein kinase kinase kinase 1)
- CHD9 (chromodomain helicase DNA binding protein 9)
- AUTS2 (activator of transcription and developmental regulator AUTS2)
- ANTXR1 (ANTXR cell adhesion molecule 1)
- PLPP1 (phospholipid phosphatase 1)
- PDE4D (phosphodiesterase 4D)
- CTNNA1 (catenin alpha 1)
- MBD5 (methyl-CpG binding domain protein 5)
- SPARC (secreted protein acidic and cysteine rich)
- SYT1 (synaptotagmin 1)
- LIMS1 (LIM zinc finger domain containing 1)
- VMP1 (vacuole membrane protein 1)
- STAT1 (signal transducer and activator of transcription 1)
- IFI16 (interferon gamma inducible protein 16)
- GLI3 (GLI family zinc finger 3)
- NRIP1 (nuclear receptor interacting protein 1)
- PNISR (PNN interacting serine and arginine rich protein)
- HAS2 (hyaluronan synthase 2)
- RPL34 (ribosomal protein L34)
- MAPK8 (mitogen-activated protein kinase 8)
- RPS24 (ribosomal protein S24)
- RNF144A (ring finger protein 144A)
- COX16 (cytochrome c oxidase assembly factor COX16)
- PLAT (plasminogen activator, tissue type)
- SAMD4B (sterile alpha motif domain containing 4B)
- CCSER2 (coiled-coil serine rich protein 2)
- IGF2 (insulin like growth factor 2)
- RBMX (RNA binding motif protein X-linked)
- MX2 (MX dynamin like GTPase 2)
- LONRF2 (LON peptidase N-terminal domain and ring finger 2)
- ITGA1 (integrin subunit alpha 1)
- RIGI (RNA sensor RIG-I)
- PLAGL1 (PLAG1 like zinc finger 1)
- PTEN (phosphatase and tensin homolog)
- RUNX1T1 (RUNX1 partner transcriptional co-repressor 1)
- MAGI2 (membrane associated guanylate kinase, WW and PDZ domain containing 2)
- KLHL13 (kelch like family member 13)
- PARP14 (poly(ADP-ribose) polymerase family member 14)
- PUM2 (pumilio RNA binding family member 2)
- ASPM (assembly factor for spindle microtubules)
- PTPRM (protein tyrosine phosphatase receptor type M)
- TMTC2 (transmembrane O-mannosyltransferase targeting cadherins 2)
- UBE2E1 (ubiquitin conjugating enzyme E2 E1)
- CACNA2D1 (calcium voltage-gated channel auxiliary subunit alpha2delta 1)
- PITPNB (phosphatidylinositol transfer protein beta)
- TCF7L2 (transcription factor 7 like 2)
- DENND4C (DENN domain containing 4C)
- WIPF2 (WAS/WASL interacting protein family member 2)
- TRIM25 (tripartite motif containing 25)
- TRPS1 (transcriptional repressor GATA binding 1)
- FKBP1A (FKBP prolyl isomerase 1A)
- AEBP2 (AE binding protein 2)
- ARHGAP12 (Rho GTPase activating protein 12)
- PLSCR1 (phospholipid scramblase 1)
- ZFC3H1 (zinc finger C3H1-type containing)
- RPL7L1 (ribosomal protein L7 like 1)
- TNPO1 (transportin 1)
- TAS2R14 (taste 2 receptor member 14)
- MAP2K5 (mitogen-activated protein kinase kinase 5)
- IL6ST (interleukin 6 cytokine family signal transducer)
- RPL37A (ribosomal protein L37a)
- STAT3 (signal transducer and activator of transcription 3)
- EIF2AK2 (eukaryotic translation initiation factor 2 alpha kinase 2)
- PABPC1 (poly(A) binding protein cytoplasmic 1)
- FHIT (fragile histidine triad diadenosine triphosphatase)
- EIF3E (eukaryotic translation initiation factor 3 subunit E)
- SNX14 (sorting nexin 14)
- MARCHF7 (membrane associated ring-CH-type finger 7)
- UBR3 (ubiquitin protein ligase E3 component n-recognin 3)
- DDX50 (DExD-box helicase 50)
- RPS3 (ribosomal protein S3)
- HS2ST1 (heparan sulfate 2-O-sulfotransferase 1)
- TENT4A (terminal nucleotidyltransferase 4A)
- ITGAV (integrin subunit alpha V)
- MYO9A (myosin IXA)
- FLT1 (fms related receptor tyrosine kinase 1)

Gene list: Tirabrutinib (hydrochloride)_CHP-212
Tirabrutinib (hydrochloride) perturbation in CHP-212 cell line (Tahoe Therapeutics)
